Set: Tofacitinib_LS 180
Species: Homo sapiens
Database: Harmonizome dataset Tahoe Therapeutics Tahoe 100M Perturbation Atlas
Description: Tofacitinib perturbation in LS 180 cell line (Tahoe Therapeutics)
Set type: drug perturbation
Association: gene-drug perturbation associations by differential expression of gene following drug perturbation
Measurement: gene expression by RNA-seq

Increased expression (100):
TMSB10 ITGA2 FAT1 PPP3CA RPLP0 TPI1 PDLIM5 PHLDA1 LAMA4 LDHA LMO7 KRT19 GSTP1 KRT18 ANTXR2 PFN1 CD55 EPS8 VCL PSD3 AKAP13 PTPRK MLEC GAPDH ARHGAP26
RPL18 SOX9 ASPH CLDN4 MACF1 SERPINB1 SLC2A1 GAREM1 CEMIP CBX3 RPS19 PPDPF MT1X MICAL2 F3 PRSS3 CYP3A5 HMGA1 POTEF SVIL LGALS3 GRIN2B DNAJC15 CXCL8 STT3B
ANXA3 CALB1 PKP2 EIF4G2 NFAT5 FTL FAM120A CAB39 ID1 TCF7L2 DCBLD2 LGALS4 NOSTRIN LURAP1L TAGLN2 TNS4 KLF6 MT1E SH3BGRL3 DIP2B TBC1D8 RCOR1 EGFR MED13 NRXN3
UACA SEC23A TUBB4B ETV6 BZW1 ABHD2 KDELR1 LOC102724023 CENPF IDH2 GREB1L IGFL2 ANXA11 FERMT1 PELI1 ETNK1 CLTC TUBA1B CMPK1 ITGB5 JAK2 TOP2A LRCH1 EIF5 CLIC1

Decreased expression (100):
PTMA, RPS6, HSPA5, AHNAK, TPT1, ATP1B1, EZR, RPS27A, HSP90B1, SLC12A2, PIGR, ONECUT3, RPS29, RPS8, HSP90AB1, P4HA1, ESYT2, EPCAM, KIF5B, UBC, SCD, AGAP1, ACTG1, RPLP2, FAM13A,
RPLP1, TXNIP, RPL4, GOLGA4, CANX, PABPC1, B2M, RPL34, RPL7A, EEF2, NALF1, RPS13, KTN1, HNRNPK, GLG1, APP, TAF15, IER3, EIF4A2, RPL38, KDM3A, ACTN4, LMNA, RPL31, RPL35A,
POLR2A, ANXA2, EIF1, TMSB4X, RPL13A, NFIA, EIF3A, ANKRD11, HSPA8, EEF1G, CEACAM5, TC2N, USP34, GFPT1, RPS25, OGA, KPNB1, NCOR1, AGR2, SPTBN1, SREBF2, HSPA9, FRMD5, EIF5B, DNAJA1,
TFF1, NIPBL, TNFRSF10B, CCNY, ETS2, ARHGAP5, RPS11, DNAJC5, ST13, GCC2, AFF1, TMC5, CMIP, FDPS, RHPN2, RSL1D1, ZC3HAV1, PDIA3, BIRC6, RPL5, GBE1, FLNB, BPTF, SERPINE2, MAP4
